Organism: Homo sapiens
Source: Enrichr library LINCS L1000 Chem Pert
Set type: genes differentially expressed after treatment with a drug or compound
Resource: https://clue.io/

Up-regulated or higher (7):
- AOAH (acyloxyacyl hydrolase)
- BLOC1S1 (biogenesis of lysosomal organelles complex 1 subunit 1)
- CYP1A1 (cytochrome P450 family 1 subfamily A member 1)
- CYP51A1 (cytochrome P450 family 51 subfamily A member 1)
- DNAH3 (dynein axonemal heavy chain 3)
- GNG11 (G protein subunit gamma 11)
- HESX1 (HESX homeobox 1)

Down-regulated or lower (33):
ADARB1 APMAP ATP1B1 CDC14B COL4A3 COPS7B ENPP1 ETS1 H2BC8 HMOX1 HSPA13 HUNK IL22RA1 INO80B JPT2 LHX1 LRTM1 NPAS2 NQO1 NRG1 PCNA PHKA1 PLSCR2 PPIA RFPL2
RFX1 RIMS2 RTN3 SLC27A3 SLC29A1 SRPK3 TAF6 USP15

Set: CPC019 HT29 6H-BRD-K98426715-10.0
